Gene list: CRCGN017_MCF10A.TP53.M_24H:H19
Species: Homo sapiens
Database: Harmonizome dataset Carcinogenome Chemical Perturbation Carcinogenicity Signatures
Description: 1,3-propane sultone 100.3 um perturbation at 24 h in MCF10A.TP53.M (Carcinogenome)
Set type: small molecule perturbation
Association: gene-small molecule perturbation associations by differential expression of gene following small molecule perturbation
Measurement: gene expression by L1000 assay

Increased expression (17):
PLCB3, ABCC5, RPL39L, SPAG4, C2CD2, RRS1, CCP110, PPARG, KDM5D, ABHD6, HBA1, CCL2, ITFG1, KIF5C, IDE, OLFML2B, EIF1AY

Decreased expression (20):
TCTA TES TNIP1 UFM1 KIF14 HACD3 BASP1 KRT14 BAG3 LYPLA1 PPP2R5E TUBB6 GOLT1B SLC7A5 SMC1A GRN OXA1L RCBTB1 MAP2K1 MSN
